# aminophylline-6295

Organism: Homo sapiens
Source: Harmonizome dataset CMAP Signatures of Differentially Expressed Genes for Small Molecules
Set type: small molecule perturbation
Association: gene-small molecule associations by differential expression of gene following small molecule perturbation
Measurement: gene expression by microarray

Increased expression (99):
- CACNA1I (calcium voltage-gated channel subunit alpha1 I)
- IRF4 (interferon regulatory factor 4)
- ELAC2 (elaC ribonuclease Z 2)
- RPRM (reprimo, TP53 dependent G2 arrest mediator homolog)
- TOP3A (DNA topoisomerase III alpha)
- EFNA3 (ephrin A3)
- CTNS (cystinosin, lysosomal cystine transporter)
- CNGB3 (cyclic nucleotide gated channel subunit beta 3)
- KIR2DS1 (killer cell immunoglobulin like receptor, two Ig domains and short cytoplasmic tail 1)
- LPAR4 (lysophosphatidic acid receptor 4)
- ESR1 (estrogen receptor 1)
- PDE3B (phosphodiesterase 3B)
- SQSTM1 (sequestosome 1)
- PRDX2 (peroxiredoxin 2)
- ARHGEF9 (Cdc42 guanine nucleotide exchange factor 9)
- NME5 (NME/NM23 family member 5)
- EPS8L1 (EPS8 signaling adaptor L1)
- KAZALD1 (Kazal type serine peptidase inhibitor domain 1)
- SPTB (spectrin beta, erythrocytic)
- ZNF771 (zinc finger protein 771)
- PBX2 (PBX homeobox 2)
- KIFC3 (kinesin family member C3)
- RHOBTB2 (Rho related BTB domain containing 2)
- VWA5A (von Willebrand factor A domain containing 5A)
- SLC12A4 (solute carrier family 12 member 4)
- FCMR (Fc mu receptor)
- PLEKHO1 (pleckstrin homology domain containing O1)
- WWOX (WW domain containing oxidoreductase)
- TMCC1 (transmembrane and coiled-coil domain family 1)
- EML3 (EMAP like 3)
- ASPHD1 (aspartate beta-hydroxylase domain containing 1)
- THOC5 (THO complex subunit 5)
- LAIR2 (leukocyte associated immunoglobulin like receptor 2)
- ARAP1 (ArfGAP with RhoGAP domain, ankyrin repeat and PH domain 1)
- CCNP (cyclin P)
- KYNU (kynureninase)
- ACOT11 (acyl-CoA thioesterase 11)
- DEPTOR (DEP domain containing MTOR interacting protein)
- HLA-DPA1 (major histocompatibility complex, class II, DP alpha 1)
- CFH (complement factor H)
- PRKDC (protein kinase, DNA-activated, catalytic subunit)
- ADCY6 (adenylate cyclase 6)
- IL2RB (interleukin 2 receptor subunit beta)
- SPN (sialophorin)
- LRRC61 (leucine rich repeat containing 61)
- UGT2B15 (UDP glucuronosyltransferase family 2 member B15)
- MYL10 (myosin light chain 10)
- ALPG (alkaline phosphatase, germ cell)
- RBM19 (RNA binding motif protein 19)
- TRAF3IP2 (TRAF3 interacting protein 2)
- BAZ2A (bromodomain adjacent to zinc finger domain 2A)
- MAP3K9 (mitogen-activated protein kinase kinase kinase 9)
- ARVCF (ARVCF delta catenin family member)
- ASIC1 (acid sensing ion channel subunit 1)
- SBNO2 (strawberry notch homolog 2)
- WDR1 (WD repeat domain 1)
- AK5 (adenylate kinase 5)
- SCAPER (S-phase cyclin A associated protein in the ER)
- SLC29A2 (solute carrier family 29 member 2)
- DENND2A (DENN domain containing 2A)
- OPRPN (opiorphin prepropeptide)
- ABCB9 (ATP binding cassette subfamily B member 9)
- GRK3 (G protein-coupled receptor kinase 3)
- ADAMTS12 (ADAM metallopeptidase with thrombospondin type 1 motif 12)
- DNAJC17 (DnaJ heat shock protein family (Hsp40) member C17)
- SAFB (scaffold attachment factor B)
- AMPH (amphiphysin)
- MARS1 (methionyl-tRNA synthetase 1)
- DUSP9 (dual specificity phosphatase 9)
- ACSM1 (acyl-CoA synthetase medium chain family member 1)
- KRIT1 (KRIT1 ankyrin repeat containing)
- CAPN5 (calpain 5)
- COL1A2 (collagen type I alpha 2 chain)
- GAS7 (growth arrest specific 7)
- NAB2 (NGFI-A binding protein 2)
- PTPN21 (protein tyrosine phosphatase non-receptor type 21)
- ACTN2 (actinin alpha 2)
- CORO2B (coronin 2B)
- HTR1F (5-hydroxytryptamine receptor 1F)
- PADI1 (peptidyl arginine deiminase 1)
- GDPD2 (glycerophosphodiester phosphodiesterase domain containing 2)
- ALK (ALK receptor tyrosine kinase)
- CPLANE1 (ciliogenesis and planar polarity effector complex subunit 1)
- KCNAB1 (potassium voltage-gated channel subfamily A regulatory beta subunit 1)
- CCT6B (chaperonin containing TCP1 subunit 6B)
- CYP4F8 (cytochrome P450 family 4 subfamily F member 8)
- TESPA1 (thymocyte expressed, positive selection associated 1)
- BCL2L10 (BCL2 like 10)
- IGHMBP2 (immunoglobulin mu DNA binding protein 2)
- SYNE3 (spectrin repeat containing nuclear envelope family member 3)
- APC (APC regulator of Wnt signaling pathway)
- MANBA (mannosidase beta)
- NT5M (5',3'-nucleotidase, mitochondrial)
- OLFML2B (olfactomedin like 2B)
- CSF1 (colony stimulating factor 1)
- KRT4 (keratin 4)
- PTPN14 (protein tyrosine phosphatase non-receptor type 14)
- DSTYK (dual serine/threonine and tyrosine protein kinase)
- ZNF227 (zinc finger protein 227)

Decreased expression (96):
ADGRF1, AEN, ALKBH4, ARHGAP10, ARHGAP12, ATF7IP2, AUH, BAK1, BCCIP, BGLAP, C1RL, CALCOCO1, CCDC85C, CCNJ, CCNT1, CCRL2, CFAP44, CISH, CRYBA2, CRYBB2P1, DDX31, DHRS7B, DUSP8, EIF5A2, EPPK1,
FCHSD2, FURIN, GJC1, GNG7, GPR176, GPRASP3, H2AC14, H2AC18, H2BC10, HIVEP3, HSD17B2, IGFLR1, ITGA2, JCAD, KLF2, LDAF1, LOC730101, MAP3K2, MAPK12, MED15, MINDY3, MUC7, MYL9, MYO1E, NPM3,
NSUN3, NUBP1, NXPE3, ONECUT2, PALMD, PDGFRL, PDK1, PDZD2, PEX13, PIP5K1C, PNRC1, POGLUT1, POM121, POR, PRMT7, PRPH, PSMB8, RANGRF, REEP4, RIPK1, RNF170, RPS6KA1, SCN1B, SH3BGR, SLC1A3,
SLC2A8, SLC35H1, SNHG20, STX17, SUPT5H, TAF12, TMEM132A, TNFSF12, TRNAU1AP, TUBG2, USB1, USP6NL, WWC2, ZFP36, ZKSCAN3, ZNF205, ZNF253, ZNF254, ZNF304, ZNF629, ZNF675
